Organism: Homo sapiens
Source: Harmonizome dataset NIBR DRUG-seq U2OS MoA Box Gene Expression Profiles
Set type: drug perturbation
Association: gene-drug perturbation associations by differential expression of gene following drug perturbation
Measurement: gene expression by RNA-seq

Increased expression (25):
EIF4EBP1 RPS5 SLC1A5 HDAC5 RPL18 DDIT4 NUPR1 PHGDH PYCR1 RPL18A CHAC1 SLC3A2 SHMT2 C12orf57 RPL15 SERF2 RPL36 SUN3 RPS19 RPL29 RPL13A FES ATF4 PRAF2 RPS15

Decreased expression (15):
SDF2L1, CALM2, UAP1, GOLGA4, LRRC37B, GLS2, NFKBIA, SACK1D, JPT1, ADI1, SNRPG, DCTN4, HR, TUBB, ERH

Set: BA-29-GH49_10uM
Dose=10uM, Orforglipron targeting GLP1R (Novartis, 137319706)
Link: https://pubchem.ncbi.nlm.nih.gov/compound/137319706
